CPC012 MCF7 24H-BRD-K56196992-10.0
Homo sapiens, Enrichr library LINCS L1000 Chem Pert

Set type: genes differentially expressed after treatment with a drug or compound
Resource: https://clue.io/

Up-regulated or higher (173):
CYP2E1 EPS8 CCNA2 EPM2A PPIL2 DDR2 VWA7 APEH PNLIPRP2 ADAM17 MIA2 APLP1 HSPA13 DTNA CLEC7A RAD50 KCNK7 LIMCH1 VPS26C NPR2 CEP68 ITGB5 KCNF1 PPP6R1 CDC14B
CXCR6 TCF20 IGF2R ZXDB ID3 PMP22 PRR14 PRY ADH5 FOXJ2 POGLUT2 TBC1D9B CLN8 NPM1 RBM6 DLGAP1 AKR1C3 ITGB6 ANXA2P2 HMGXB4 DNAJC6 ATP2B1 PTK2B ENSA NAP1L1
GRM1 ITGA2 ARHGAP22 CD8B ENDOU SHC1 CDKN2D ETV2 CTNNA1 DTL ZXDC APPBP2 ARHGAP19 ZWINT BRD3OS ZC3H7B ADCK2 LOX KAT7 PKP3 FOSL2 ALPG ANKMY1 AURKA LAMP2
OGFRL1 CAPRIN1 ZWILCH ISYNA1 GPRASP3 ABCC3 CYP2R1 FBXO24 RARB GHR CFH IKBKB PTPRC HAX1 ARHGAP33 EXOG TLE6 ADCYAP1 CYP1A2 KIT PLS1 COPZ1 HBB H2BC8 ID4
CSAD CCDC144A TRIM2 ABI2 BAP1 SNX6 APLNR TCP11L1 IL2RB CACYBP ELP3 GALR2 ACO2 CACNA1I HAVCR1 IL27RA ITGB3 CTBP2 EIF5A ATP6V0A1 DPF2 FCGR2C ABCF2 INF2 ATF2
CEP85 OGT SYTL2 ICAM3 CASKIN2 OTOF MIF AGR2 APIP NSUN7 ATP6V0A2 DDX31 TCF4 CPNE6 PID1 ATRAID ATXN2L GNAI3 KHDRBS3 PPP2R5D DKK3 DPM2 TDRD3 ST3GAL6 ATN1
PROM1 NPBWR2 CLU DICER1 NR2F6 LOC100499177 CDC14A APOF FSHB ACAA2 PLPBP FSHR AKAP10 PRPF18 WASHC3 CDH17 PMM2 ARHGEF3 IGFALS ANXA2P1 ATP6V0E1 PECR TTC23

Down-regulated or lower (91):
ABHD2 ADAM3A ADAM5 ADGRE3 AGL ALDOA AMH ANXA2 APOC4 ARID4B ARIH2 ARL1 ARMC8 ASGR1 ASGR2 ASH1L BBS7 BCL6 BMP1 BRCA2 BRD4 C6orf62 C8A CCDC33 CCDC40
CD3G CLCA1 CLSTN1 CNOT4 COASY COX5B DAXX DCP1A DDX5 DEGS1 DIPK2B DNAI2 DNASE1L1 DPP6 DYNLL1 EED EFCAB14 EIF4EBP1 ELF5 EOLA2 F2R FER1L4 FERMT2 FGFR2 FKBP4
GINS3 GNPAT GNPDA1 GPR161 GPX2 GUCY1A2 H2AC6 HLA-DMA HPGDS HROB IFNA2 IKBKE JMJD6 KIAA0753 LINC01565 LOC400084 MNAT1 MROH9 MRPL19 MYL9 NPAS2 OPLAH PAK6 PLOD3 PSMG1
RAB27A RPN1 RPS6 SHB STAT5B TAF6 TGFBR2 TIMM17B TNIP1 TOR1A TPM1 TRAPPC6A TUBB6 UBE3C YRDC ZMYM2
